# CPD001 MCF7 6H-quinidine hydrochloride monohydrate-10.0

Organism: Homo sapiens
Source: Enrichr library LINCS L1000 Chem Pert
Set type: genes differentially expressed after treatment with a drug or compound
Resource: https://clue.io/

Up-regulated or higher (11):
- PTK2B (protein tyrosine kinase 2 beta)
- FGA (fibrinogen alpha chain)
- ASMT (acetylserotonin O-methyltransferase)
- ANKRA2 (ankyrin repeat family A member 2)
- CEP104 (centrosomal protein 104)
- GRTP1 (growth hormone regulated TBC protein 1)
- ATXN2L (ataxin 2 like)
- RPP38 (ribonuclease P/MRP subunit p38)
- ARHGAP35 (Rho GTPase activating protein 35)
- ATP2A3 (ATPase sarcoplasmic/endoplasmic reticulum Ca2+ transporting 3)
- BABAM2 (BRISC and BRCA1 A complex member 2)

Down-regulated or lower (37):
ADM ADRA1A ADRB2 ANXA2P1 ANXA2P2 ARHGAP25 ARL6IP1 ARSD CARD10 CASP2 CCDC30 CLOCK COPS8 CRYGC CTRB2 DGCR6L ERAP1 FAM234B GAL3ST1 GPX1 HTT IL12A IL16 IL6ST IQSEC3
KDM4B KLHDC8A LAMA2 NALF2 OXA1L PHKG2 PKLR PPIA PRAMEF11 RAI14 REEP4 SMYD3
